CPC006 HT29 24H-tamoxifen citrate-28.39
Homo sapiens, Enrichr library LINCS L1000 Chem Pert

Set type: genes differentially expressed after treatment with a drug or compound
Resource: https://clue.io/

Up-regulated or higher (103):
ABCA1, ABCC3, ACSF2, ACTG1, ADCY2, ADH5, AKR1C2, AKR1D1, ALDH9A1, ALG8, AMHR2, ASGR2, ASRGL1, AVIL, BNC2, BRCA2, BTF3P11, C2CD5, C5, CACNA1D, CACNA1G, CACYBP, CAPN10, CASKIN2, CAT,
CAV2, CBLL1, CCDC144A, CCL25, CD209, CDC14B, CDH3, CDHR1, CDKN2A, CEP76, CLEC1B, COL8A2, CPD, CPNE6, CYP4A11, DCAF10, DLGAP4, DNAH9, DNMT3L, DRD2, DSG2, DTL, DUSP22, DUSP7, DYNC1LI2,
DYNC2LI1, EDA, EDAR, ERGIC3, ERLIN1, EXD3, FBXL6, FBXO11, FCAR, FGF21, FOXN3, FRMPD1, FZD7, GHR, GRID2, H2BC8, HNF4A, IDH2, ITGAM, ITSN1, JUN, LIMCH1, LMF2, MAIP1, MPC2,
NAXD, NOTCH1, PAX4, PLCE1, PLS1, POLD4, PPFIBP1, PROS1, PTK2B, RPS6KA1, RRP8, SASH3, SDHAF3, SLC27A3, SMC1A, SNCA, STX1A, SYK, TADA3, TCTA, TRAP1, TRIM13, TRIM2, TRPM3, USP14,
UTP25, WIPI1, ZWINT

Down-regulated or lower (66):
ADAM3A, ADCY1, AHNAK, ANKLE2, ANXA3, APBB2, APOA1, ARAP3, ARFIP1, ARHGAP19, ARSJ, ATP5MJ, BCAR3, CACNA1I, CBS, CCDC15, CCNK, CEACAM21, CENPE, CHD8, CHD9, CNMD, CNNM1, CNOT4, COL6A1,
DAXX, DLX4, DNAAF2, DPP6, DRAM1, DSCC1, DTNA, DTX2, EED, EGFL6, FGF18, GAS2, GAS7, GNA15, GNAS, GPX7, GUCY1A2, H2BC9, HAVCR1, HCG4B, HCN2, HUS1, ILF2, KIF22, LDAH,
LOC1720, MTCL1, NABP2, OGDH, P2RY2, PCMT1, PRKCD, RASA1, RFC5, SEC63, SINHCAF, STAT5B, TNIP1, URI1, USP7, YRDC
